Organism: Rattus norvegicus
Source: Enrichr library Drug Perturbations from GEO
Set type: genes differentially expressed after treatment with a drug or compound
Resource: http://www.ncbi.nlm.nih.gov/geo/

Up-regulated or higher (240):
Acaa2, Acadm, Acadvl, Acta1, Actn2, Acy1, Ago2, Ahnak, Aldh1a1, Aldh2, Aldoa, Anapc16, Ankrd1, Arf5, Arhgap10, Atp1a2, Atp2a1, Atp5f1b, Atp5f1c, Atp5po, Auh, Bmal1, Btg1, C1qb, C1r,
C1s, C3, Capn2, Cavin3, Cd36, Cdkn1a, Cebpb, Cfb, Cish, Ckm, Ckmt2, Cnbp, Cox5a, Cpd, Cpt1b, Cpt2, Creg1, Csrp3, Cst3, Ctsl, Ctss, Cyp27a1, Dcaf6, Ddx3x, Des,
Dgat1, Ece1, Ech1, Eef2k, Eif2b4, Eif3b, Eif3d, Eif4a2, Eif4ebp1, Eif5b, Ercc1, Fabp3, Fabp4, Fga, Fgg, Flnc, Fmod, Fth1, Ftl1, G0s2, Gaa, Gabarap, Gapdh, Gas6, Gda,
Ginm1, Glul, Gnas, Gnpat, Got1, Got2, Gpx3, Grina, Grpel1, Gstm7, Gyg1, H2AFX, Hadha, Hadhb, Hbb-b1, Hdlbp, Hk2, Hnrnpab, Hp, Hpx, Hsp90aa1, Hspa1a, Hspa1b, Hspb1,
Idh3g, Ifitm3, Igfbp6, Il6r, Irf1, Ivd, Junb, Kcnj12, Klc1, Klhdc3, Kng1, Kng2, Kti12, Lamb2, Lamc1, Lcn2, Ldb3, Ldha, Lgals3, Litaf, Hbbl1, LOC100362543, LOC100363434, RT1-T24-4, Zfp106,
Lox, Lyz2, Maoa, Map1lc3a, Map1lc3b, Mapk14, Mcrs1, Mdh2, Mgp, Mgst2, Mmp14, Mrpl45, mt-Atp6, mt-Co1, mt-Nd5, Mt1a, Mt2, Mybpc1, Mybpc2, Myf6, Myh4, Myh6, Myh7, Myl3, Myod1,
Naca, Ndrg2, Ndufs7, Ndufv2, Nnt, Nol3, Nrbp1, Oat, Omd, Orm1, Nupr1, Pabpc4, Pcbp4, Pdha1, Pdk4, Pdlim3, Pfkm, Pgm1, Pkm, Pla2g2a, Plec, Plpp1, Pmp22, Ppp1cb, Ppp2ca,
Ppp2cb, Prx, Psap, Psma3, Psmc4, Psmd11, Psme4, Ptov1, Ptp4a1, Pttg1ip, Pvalb, Pygm, Rab7a, Rabac1, RGD1562378, Cd36l1, Rheb, Rhob, Rnase4, Rpl10a, Rpl15, Rpl23, Rpl31, Rps29, Rrad,
Rraga, RT1-CE16, Rup2, S100a8, Schip1, Sdha, Serpina1, Serpina3n, Serping1, Slc2a4, Slc3a2, Socs3, Spp1, Suclg1, Sult1a1, Svil, Tcap, Timp2, Tle1, Tmod1, Tnnc2, Tnni2, Tom1l2, Tor1aip1, Tpi1,
Tpm1, Tpt1, Trim54, Tsc22d1, Tspo, Txnip, Txnrd1, Ubac2, Ubc, Ube2g2, Ubr5, Ucp3, Uqcr11, Xdh, Ybx3, Ywhah

Down-regulated or lower (359):
Col3a1, Pcolce, H1f0, Calm1, Ldhb, Psmb3, Dnaja4, Park7, Calr, Srebf1, Hprt1, Acsl1, Cdc42, Nr1d2, Ap2m1, Mapk3, Fstl1, Ppia, Rps21, Coxfa4, Rpsa, Chrnb1, Psme1, Ndufc2, Abcc9,
Rpl27, Serpine2, Egr1, Pebp1, Fkbp1a, Me1, Col5a1, Cap2, Pmepa1, Cd63, Rps24l7, Blmh, B2m, Sh3kbp1, Dusp1, Rpl10, Nr1d1, Lgals1, Ndufb4, Rpl7a, Eno3, Rps15a, Cox8a, Rps17, Akr1b1,
Kcnc4, Cox7a2, Hmgb1-ps33, Scarb1, Anxa6, Ndufb6, Rpl26, Rpl18, Rps2, Myadm, Rpl3l, Tmsb10, Slc37a4, mt-Cytb, Eif4g2, Map2k1, Pdia6, Paip1, Idh2, Nphp1, Ndufc1, Serpinh1, Prdx2, Rpl8, Rps15,
Gpx1, mt-Nd2, Hspd1, Sod2, Clcn1, Rxrg, Colq, Rpl17, Capza2, Ube2b, Rpl36al1, S100a4, Cacna1s, Rps26, Cav3, Rps27l, Gtf2a2, Rps7, Eno1, Jun, Mapk6, Acadl, Ndufa9, Ccng1, Tuba1b,
Bgn, Rpl8l1, Rps4x, Dcn, Capn3, Calu, Ctdsp1, H19, Bin1, Rpl41, Ndufs8, Kcnj11, Sod1, Dbp, Atp5mc1, Rps10, Rps6, Cltc, Casq1, Ndufb8, Cox5b, LOC499355, Myl12a, Tma7, Pkia,
Sfrp4, RGD1562409, Snrpn, Mgst3, mt-Nd4, Myl9, Eloc, Igf2r, Vdac1, Atp5pd, Fdft1, Atp1b3, Vezf1, LOC100361259, Atp5pb, Rps6kb1, Rpl4, Cox7b, Hmgb2l2, Mrpl23, Gpx4, Rpl39, Dtd1, Cyc1, Slc25a4,
Ptpn3, Rpl19, Olr1469, Tuba4a, Zfp394, Serbp1, Bhlhe41, Asb2, Acsl6, Tuba1c, Tubb5, Ppp3r1, Rpl12, Cacna2d1, Map2k6, Cox6b1, Cryab, LOC100362049, Loxl1, Myh2, Mybph, Pfn1, Oaz1, Mpc1, Myl6b,
Ndufa5, Cox7a2l, Myl12b, Cdk4, Tomm20, Cycs, Tuba1a, Actc1, Timm17a, Sh2b2, Prkar1a, Masp1, Eef1g, Ppib, Cd151, Tecr, Slc16a3, Eef1a1, Rpl11, Atf3, Slc25a3, Ak3, Gmpr, Coa5, Akap12,
Mllt3, Ndufb5, Ndufs6, Cd74, Ppp1ca, Cyb5r1, Adk, Nexn, Lum, Micos13, Actg1, Cd81, Rps18, Atp5f1d, Mfge8, Cox4i1, Trim63, Rpl37, Igfbp5, Myl4, RT1-Ba, Atp6v1f, Rpl18a, Homer1, Anxa5,
Rpl9, Dynll1, Rps25, Psmd2, Ywhaz, Rbbp7, Hspb6, Postn, Capn6, Ndufb9, Ppp1cc, Rpl6, Ptp4a2, Snrpb, Akr1a1, Aprt, Ndufab1, Rpl32l3, Tnnt3, Arf1, RT1-Cl, Ptn, Ddit3, Rpl23a-ps20, Col15a1,
Rara, Tnni1, Anxa2, Ampd1, Psmb5, Morf4l2, Tmem59, Rpl24, Rpl21, Rpl12l2, Ndufb2, Actb, Cbx1, P2ry2, Rps19, Cd59b, Rpl22, Ppp1r1a, Gng5, Rplp2, Srsf5, Ndufa8, Dlat, Or10al4c, Ppm1a,
Myh3, Ndufb3, Cited2, Crp, Chrna1, Klhl41, Timm23, RT1-Da, Tmsb4x, Jtb, Dynlrb1, Jph2, Hsd11b1, Ak1, Cxcl14, Tnfrsf21, Tcp11l2, Cox6a1, Rpl28, Gstp1, Lamtor1, Zfand6, Ywhag, Col1a2, Hspb2,
Oxr1, Hnrnpa3, Cpa1, Pdlim1, Fau, Raf1, Stat5b, Uqcrc2, P4ha1, Cacng1, Emp1, Rps12, LOC688090, HBA1, Canx, mt-Co2, Vim, Churc1, Myl2, Rplp0, Klk1, Ndufa6, Atp5pf, H2az2, Dhrs7c,
Rpl13a, Rps16, Rps8, Neu2, Arf4, Btg2, Becn1, Uqcrfs1, Rpl3, Prnp, Rpl27a, Fxyd1, Nr4a1, Rps27a, Foxn3, Ndufs5, Mylk2, Pcna, Pomp, Gpd2, Rps23, Rab10, Pdhb, Ndufs4, Egln3,
Ndufa3, H2az1, Larp1b, Rps3, Rack1, Cbfb, mt-Co3, Cnn3, Tfrc

Set: methylprednisolone 6741 rat GSE490 sample 3669
Study: GSE490
